TAAR1 knockdown 96h PC3
Homo sapiens, Enrichr library L1000 Kinase and GPCR Perturbations

Set type: genes differentially expressed after knockdown, knockout, mutation or overexpression of the named gene
Resource: https://clue.io/

Up-regulated or higher (300):
A4GALT ABCB8 ABO ACADL ACOX3 ADAM18 ADCY9 AGER AHDC1 AKAP6 ANGPT4 AOC4P ARMC7 ARSF ATP11A BAIAP2 BAP1 BOP1 BRD4 BRIX1 BRME1 C22orf31 CACNA1I CACNG2 CAMTA2
CARD9 CARS2 CASP10 CASP2 CASP5 CASZ1 CBX8 CBY1 CC2D1A CCDC40 CCDC51 CCL22 CCT7 CD247 CDH19 CDK12 CDK20 CDK5RAP3 CEACAM3 CEMP1 CEP131 CETN3 CHD4 CHD9 CHRNE
CHTOP CIITA CNPY3 COX5A CR1 CRISP1 CSF2RB CXCL6 CYRIB DCAF13 DCAF15 DCAF4 DDA1 DDO DDX49 DDX51 DGKG DHDDS DHODH DHX34 DNAJB12 DNAJC6 DRICH1 DSTN DUSP26
DYNC2I1 ECHDC2 EFNA4 EGR1 EIF3E EPB41L4A EPN2 EPS15L1 ERC2-IT1 EXOSC2 EXOSC5 F11 FAM182B FARS2 FARSA FBXO46 FCHO1 FKBP5 FLT4 FOXL1 FTSJ3 FUZ FZR1 GABRA3 GABRB2
GCKR GDF11 GJD2 GNAT3 GNL3LP1 GRIA4 GRIK5 GTF2F1 GTPBP1 GUCY1A2 GZMK HAO2 HAP1 HES1 HOXA7 HPS1 HRH2 IDUA IFT54 IGFALS IGKV1D-8 IL15RA IL7 ILF3 INO80D
INTS3 INTS9 KARS1 KCNA4 KCNA6 KCNAB3 KCNG2 KCNJ5 KCNK13 KCNK7 KCNQ3 KCNV1 KDM8 KIF20B KIF2C KLF3-AS1 KSR1 LARP7 LBX1 LDAH LOC100131532 LOC100272216 LOC80054 LOC92249 LPAR4
LTB4R LTBP4 MAFK MAGEA8 MAGOH MAML3 MAOA MAP3K11 MAPK4 MAPK8IP3 MBD1 METTL5 MGRN1 MICU1 MINK1 MKRN3 MORN1 MRPL24 MRPL4 MRPS2 MRPS27 MSH3 MSH6 MST1 MTSS2
MYH8 MYO15A MYO19 MYO1C N4BP2L2-IT2 NCAPD2 NCLN NEUROG1 NNAT NOL12 NOP2 NOX3 NQO1 NR3C2 NT5C OR7C1 PCGF1 PDCD6 PDX1 PHAF1 PHB2 PHF20L1 PICALM PKM PLEKHA2
PNPLA3 PNRC1 POU3F4 PPAN PPARGC1A PPBPP2 PPP2R5D PPP5C PPRC1 PRDM9 PRKAA1 PRSS8 PSMD10 PTGES2 PTMS PTPRJ RAB17 RAB6B RABEP1 RABGGTB RANBP3 RAP1GAP RARB RBBP9 RERE
RFX1 RPAP1 RPL13 RPL15 RPL18 RPL7 RPP38 RSL24D1 RUNDC3A RUNX1T1 RXFP3 S100A5 SACK1E SCN11A SCN7A SEMA3D SF3A1 SIGLEC7 SIX2 SLC24A2 SLC25A11 SLC29A1 SNAI1 SNRNP200 SP100
SPACA1 SPAG8 SPATA1 SPRED2 SPTAN1 SRD5A3 SRRT SSBP2 SSTR5 ST8SIA5 STAT6 SULT1A2 TAAR5 TAF1C TAFAZZIN TAS2R7 TCP10L TEDAR TEX13B TKT TMEM53 TNK1 TNPO2 TNPO3 TNS2
TRBC1 TRMT1 TTLL5 TUBGCP2 TULP1 TUT1 UBAC1 UBXN2B UTP6 WDR73 WRAP53 XYLB YY2 ZER1 ZNF12 ZNF16 ZNF160 ZNF280B ZNF335 ZNF639 ZNF768 ZNF771 ZSCAN2 ZXDC ZZEF1

Down-regulated or lower (300):
MGAT4C FNDC8 SCTR ZNF506 DEFB126 ZNF180 CEP192 ZBTB1 GMFB TTLL4 TTLL3 PNLIPRP1 C5 USP11 PCDHGA8 RTCB DCT MYBL2 TIA1 SGCB OR2W1 ZNF529 CREM AKR7A3 NR2C1
B3GAT1 OR2J2 SOSTDC1 ZFYVE21 ACTL8 SLC22A4 CYP2A7P1 ZBED5 ATP6V0A2 ADCYAP1R1 EIF1AY JPH2 ZNF780B SLC6A2 PGAP6 SLC12A5 STX2 NUDT7 ST3GAL2 RTCA LIMS1 PKP4 ZW10 TIMM17A NPC1L1
VTI1B EDEM1 SYCP1 MAGED1 GRK1 CD36 TRPS1 YIPF4 RETSAT C1orf21 SCNN1D PPFIA1 FGF4 KRT83 GRN PCBP1 MS4A5 NRIP2 SMAP1 GPC5 ERAP1 GALT FGF9 AP1AR MIF
ACP2 CD58 IL23A ARHGAP5 CSTF1 SNX4 PPP2R5A ELOVL1 CCDC33 SERINC5 KLC1 TECPR2 AQP2 RPL7A LUZP4 SAMD4A UBR7 APOBEC1 MCF2L2 SH3BP2 SLC18A3 MMP27 ANGPTL3 RNF38 RIPK2
INF2 GOLGA4 PFKFB1 COMT RAB3GAP2 WASHC5 MCM2 ACTR10 SOX9 MAN1A2 STAG3L1 DTWD1 TRPV1 ITGA2 TTC4 COL18A1 MSH4 RBM6 KIAA0408 MNAT1 FRMD4B SDF4 TIAM2 RIOX1 NPY4R
RCN3 POU3F2 PJA2 GARRE1 PLA1A PDGFB OTOF MRPS16 GABRA6 MRPL40 RALB CSK FAM66D CYP2U1 ATG5 HTRA2 RNF2 MVP SLC13A2 KRT35 OSBPL11 SIPA1L3 BMP8B NSF RPL13A
ADCYAP1 COLEC10 SEMA4A TMEM127 SLC20A1 ROR1 TCHH RINT1 KRTAP2-4 FOXL2 NXT1 UTP18 RPAIN NFE2L2 ZFYVE16 AP5S1 KNG1 SLC4A8 DMD SKIC8 ORMDL2 BMPR1B AGO2 FEZ2 NFE2L1
MTNR1A MAPK11 BRD7P3 CYLC1 EDAR RPL39L TPO NELL1 LOC100507619 SLC16A10 PCDHA10 TRPA1 PDS5B IFNB1 ZFP30 SAMSN1 CMA1 TUBA1A NUP85 RPS6 PPY DNAH2 TSN SURF2 MAGEC2
UBA2 TNFSF12 GRIN2B CCDC30 HMGB1 MOSPD2 ARHGAP24 KIF3B TEX30 MTNR1B NAA11 SEC22A COX7C ITGB3 BAIAP2L2 NSUN7 LINC01587 CETN1 RPS15 TMEM80 NHLH1 ATP1B1 RBMXL2 DAO CEP162
CTNND2 ROBO4 ADPRH PTPN9 NDUFB4 TSC1 CALM1 CLEC2D ZNF702P ANKRD12 PFKFB2 BORA EREG KLHL20 PAX3 CLEC1B DNAJC22 PVT1 EIF2S2 GPATCH2 NCALD FUT9 RPS24 ULK2 EIF1B
LGALS2 FAM186A RFC2 KCNA1 CTRC RPL39 TLCD3A S1PR2 EDN3 STUM GUSB JPT2 EGR4 F2RL1 FANCG CYP19A1 CBLB RRH RPS16 TFCP2 RPS12 KIFC3 YIPF5 CHD1L DBF4
TEDC2 HBP1 AREG ARPIN CABYR DERA PTENP1 CCN4 GP6 DNAJB5 HEPH CHRNB3 ZWINT BLZF1 NOTCH1 PNLIPRP2 OSBPL10 POM121L9P NPAS2 TBX2 SERINC3 RPP14 AKR7A2 GNB1 TOPBP1
